# GR-55562

Organism: Homo sapiens
Source: Enrichr library LINCS L1000 Chem Pert Consensus Sigs
Set type: genes differentially expressed after treatment with a drug or compound
Resource: https://maayanlab.cloud/sigcom-lincs/#/Download

Up-regulated or higher (248):
SCML2, IRS2, IDI1, ALDH2, ALDOC, VAT1, ISL1, PRKCA, TFPI, ACVR1B, GALNT6, FMOD, LIN28A, ARMCX1, FGR, SOX9, CSGALNACT1, QPCT, MGP, GSPT2, PLIN2, DHX40, TM4SF1, DBI, HNMT,
ATP1A1, CNOT4, SLC1A1, NINL, NUDT11, UCHL1, GPA33, PVALB, SCN3A, PELI1, RAC2, MMP3, NPY, LEF1, F13A1, DEGS1, SRPX, ARL4A, RBP1, MGLL, EFNA1, SLC67A1, SLC7A7, COL9A2, FLG,
SERPINB5, RUFY3, ALDH1A2, ABCC1, SELENOP, ALDH1A1, COL1A2, PLCXD1, LYST, TCTN2, KRT1, CTSG, CUL4B, ZW10, GREM1, UNC13B, PENK, CRIP1, REG1A, DLK1, LSS, HOXC6, ST3GAL5, NDUFA1, PRSS3,
EZR, GULP1, TRIM2, ITGA5, PANK3, UBE2A, CD99, IL11RA, VSNL1, MTMR11, NSDHL, GALNT7, INSIG1, ZNF302, ZNF217, AGFG1, TMEM135, ZBTB18, PSD3, CD55, JUP, SLC12A2, CST1, WDR44, SCG2,
S100A7, DUSP4, IGFBP4, UPF3B, REG1B, ATP2B1, ACAT2, FADS1, ELANE, FABP4, SRRM2, IGFBP5, NTRK2, ID4, CDH17, PCCA, ME1, RNF43, SLC2A6, ATP1B1, MSMO1, CHI3L1, TYRP1, FDFT1, REG3A,
TSPAN7, NDUFB4, HMGCR, MYB, APOBEC1, TSPYL5, SLC3A1, FGF13, GABBR1, NTS, DGKD, CTSA, SC5D, IL33, SREBF2, NUP85, DOK5, SLC35G2, SFRP1, SLC9A6, ANKRD10, CALML5, HNRNPH2, ACLY, CDC25B,
CYBRD1, SAV1, GSTP1, TBX3, S1PR1, CPT1A, GAS7, SH3BGRL, HEPH, F2RL1, PTPRE, DEFA6, P3H2, PELI2, SYT17, MAFB, PLSCR4, HMG20B, HAND1, RABEP2, CYP51A1, NRP1, SCD5, CDK6, DHCR7,
VIM, CD36, UBR4, CXCL12, CTNNB1, GATA3, RASSF2, PRAME, ESYT1, RNASE1, RGS5, DHCR24, CRYBG1, UQCR10, RNASE2, WASHC4, ORMDL2, AHNAK, PHKA1, DNAJA3, HMGCS1, RHOB, AZGP1, MID1IP1, RSBN1,
SERPINB9, LDLR, GEM, TSPAN8, COLEC12, ERG28, DDAH2, NOVA1, SCD, SALL2, SQLE, ATP5PD, FDPS, PTX3, CLEC11A, NAV3, SGK1, DPYSL2, TLE4, BEX1, PMP22, MAF, CLCA2, CTSH, TLR4,
IGFBP2, SLC7A8, TST, DEFA5, EMP3, FADS2, EBP, STAT6, TBC1D9, RGS13, PPP1R3C, ETNK1, WLS, DIAPH2, KLK5, IGSF3, FABP6, GAL, ID2, SDCBP, HBB, KDM3A, GABRE

Down-regulated or lower (247):
A2M, ACTA1, ADAM28, ADCY7, ADRB2, AIM2, AKR1C1, AKR1C2, ALDH1A3, ALDOA, ALPG, ALPP, AMPD1, APOL1, ARPP19, ASNS, ASS1, ATG3, ATP2A2, BBX, BIN1, BPIFA1, BST2, BTG3, C1QBP,
C3, C4BPA, CAMK2B, CASP4, CAST, CCL5, CCN2, CD48, CD8A, CDCA4, CFH, CHEK2, CHGB, COG7, COL15A1, COQ8A, COX7A2L, CP, CREB3L1, CRELD2, CRISP3, CRK, CRLF1, CST7, CXCL13,
CXCL8, CXCL9, CYP1A1, DDIT4, DIO2, DNAJB9, EBNA1BP2, EHF, EIF2S3, ELF3, ELF5, ELP1, EPAS1, EPCAM, EPHA3, FBXW7, FEZ1, FGFR3, FHOD3, FKBP11, FOXC1, GGCT, GNAS, GNLY, GPM6B,
GPR171, GZMA, GZMB, GZMH, GZMK, HERPUD1, HIGD1A, HSP90AA1, HSP90AB1, HSPA6, HSPA8, ID1, IDO1, IFI27, IFI44L, IFI6, IFIT1, IFIT2, IFIT3, IFRD1, IKZF1, IL2RB, IL7R, ISG15, ITGB4,
JCHAIN, JTB, KCNJ15, KLF13, KLF5, KRT17, KRT23, KRT7, LAP3, LAPTM4B, LCN2, LGALS3BP, LITAF, LMO4, LY6E, MAGEA3, MAGEA6, MB, MBOAT7, MBP, MDK, METRN, MGMT, MICAL2, MMP10,
MPZL2, MSMB, MTHFD2, MUC16, MUC4, MUC5B, MX1, MYBL1, MYBPC1, MYL1, MYL2, NELL2, NFATC3, NFIB, NGRN, NKG7, NPR3, NR1D2, NR2F6, NR4A2, NT5DC2, NXN, OASL, ODC1, ORM1,
PABPC3, PACSIN3, PADI2, PDE4DIP, PECR, PFN2, PHB2, PLAAT4, PLEKHF1, PLOD2, PLXNC1, PPA1, PPBP, PPP2R5E, PRF1, PSCA, PSMA2, PSMB8, PTGDS, PTGES, PTPRN2, PXMP2, PYCR1, RAB14, RCN2,
RDX, RGS1, RGS10, RNF167, RPL35, RPS6KA5, RRS1, RSAD2, S100A2, S100P, SCGB1A1, SCGB2A1, SCNN1B, SEL1L3, SERPINA1, SERPINA3, SERPINA6, SERPINA7, SERPINF1, SERPINH1, SH3GLB2, SIK1, SIX1, SIX2, SLAMF7,
SLC20A1, SLC26A2, SLC34A2, SLC35F2, SLC6A14, SLPI, SMYD2, SORBS2, SORL1, SOWAHC, SPATS2, SPATS2L, SPEN, SPIN1, SPOCK2, SPRR3, ST6GALNAC4, STK10, STK17A, STUB1, TACSTD2, TDO2, TFPI2, TFR2, THBS1,
THY1, THYN1, TMEM47, TMPRSS4, TNFRSF21, TNNC1, TNNI2, TNNT3, TRIP6, TXNL1, UAP1, UBE2E3, UFM1, UPK1B, USP18, VAMP8, VPS72, WASL, WIPI1, XCL1, ZBED2, ZFAND1
